Fluvoxamine_LS 180
Homo sapiens, Harmonizome dataset Tahoe Therapeutics Tahoe 100M Perturbation Atlas

Fluvoxamine perturbation in LS 180 cell line (Tahoe Therapeutics)

Set type: drug perturbation
Association: gene-drug perturbation associations by differential expression of gene following drug perturbation
Measurement: gene expression by RNA-seq

Increased expression (100):
HSPA5, NDRG1, AGAP1, FAM13A, DSCAM, HSP90B1, ANKRD11, TPT1, ZFAND3, FLNB, BTBD9, MYH9, KDM3A, MBNL2, GFPT1, VCL, MDM2, CEMIP, KDM4B, ATXN1, GBE1, GRB10, MACF1, ESRP1, EXT1,
CTBP2, SEL1L, FNDC3B, ESYT2, TNFRSF10B, RBM39, EREG, WAC, CCNY, MED13L, SEC24D, PRELID2, GMDS, CTNNA1, PLEC, FHIP1A, TBC1D22A, HDLBP, ACTN4, TTC3, SPTBN1, SRRM2, SEC31A, RREB1, KDM6A,
CTNND1, SMYD3, GPRC5A, RNF43, HNRNPH1, PICALM, NEBL, DNAJC3, MON2, HERPUD1, ERRFI1, LMO7, LPP, USP34, GOLGA4, RAB1A, MYO1E, NBAS, KDM4C, COG5, DYRK1A, MCTP2, OGA, WDR45B, TFG,
SHB, CNOT1, ANTXR2, IARS1, COPA, OGT, DERA, PPP2R2A, TRIO, UBR4, HOOK2, VMP1, SLC2A1, ZFC3H1, MPRIP, USP53, RBPJ, BACE2, FAT1, CALR, MYO5B, PPP6R3, FBXO11, HM13, JARID2

Decreased expression (100):
- GAPDH (glyceraldehyde-3-phosphate dehydrogenase)
- TMSB10 (thymosin beta 10)
- PTMA (prothymosin alpha)
- NPSR1 (neuropeptide S receptor 1)
- MUC6 (mucin 6, oligomeric mucus/gel-forming (gene/pseudogene))
- HSP90AB1 (heat shock protein 90 alpha family class B member 1)
- FTH1 (ferritin heavy chain 1)
- SLC12A2 (solute carrier family 12 member 2)
- RPS19 (ribosomal protein S19)
- RPS6 (ribosomal protein S6)
- KRT18 (keratin 18)
- HSP90AA1 (heat shock protein 90 alpha family class A member 1)
- S100A6 (S100 calcium binding protein A6)
- ATP1B1 (ATPase Na+/K+ transporting subunit beta 1)
- HMGA1 (high mobility group AT-hook 1)
- HSPD1 (heat shock protein family D (Hsp60) member 1)
- PABPC1 (poly(A) binding protein cytoplasmic 1)
- ALCAM (activated leukocyte cell adhesion molecule)
- RPS12 (ribosomal protein S12)
- RPL18 (ribosomal protein L18)
- RPL26 (ribosomal protein L26)
- KRT19 (keratin 19)
- LDHA (lactate dehydrogenase A)
- RPL12 (ribosomal protein L12)
- PHLDA1 (pleckstrin homology like domain family A member 1)
- RPL11 (ribosomal protein L11)
- RPL23 (ribosomal protein L23)
- S100P (S100 calcium binding protein P)
- YBX1 (Y-box binding protein 1)
- RPS3 (ribosomal protein S3)
- H1-0 (H1.0 linker histone)
- MUC5AC (mucin 5AC, oligomeric mucus/gel-forming)
- PFN1 (profilin 1)
- FTL (ferritin light chain)
- RPLP0 (ribosomal protein lateral stalk subunit P0)
- RBM25 (RNA binding motif protein 25)
- ARL6IP1 (ARL6 interacting reticulophagy regulator 1)
- PERP (p53 apoptosis effector related to PMP22)
- TPI1 (triosephosphate isomerase 1)
- RPL36 (ribosomal protein L36)
- RPL19 (ribosomal protein L19)
- RPLP1 (ribosomal protein lateral stalk subunit P1)
- RPL32 (ribosomal protein L32)
- RPL7 (ribosomal protein L7)
- CALB1 (calbindin 1)
- RPL5 (ribosomal protein L5)
- SERPINB1 (serpin family B member 1)
- ZFP36L2 (ZFP36 like 2 zinc finger CCCH-type)
- POTEF (POTE ankyrin domain family member F)
- CBX3 (chromobox 3)
- S100A14 (S100 calcium binding protein A14)
- SERBP1 (SERPINE1 mRNA binding protein 1)
- KIF5B (kinesin family member 5B)
- RPL35 (ribosomal protein L35)
- DSPP (dentin sialophosphoprotein)
- RPL17-C18orf32 (RPL17-C18orf32 readthrough)
- PPDPF (pancreatic progenitor cell differentiation and proliferation factor)
- SOX9 (SRY-box transcription factor 9)
- FOS (Fos proto-oncogene, AP-1 transcription factor subunit)
- CADPS (calcium dependent secretion activator)
- RPL8 (ribosomal protein L8)
- EHBP1 (EH domain binding protein 1)
- CENPF (centromere protein F)
- GSTP1 (glutathione S-transferase pi 1)
- LOC102724023 (glutamine amidotransferase class 1 domain containing 3B)
- EIF1 (eukaryotic translation initiation factor 1)
- PRKDC (protein kinase, DNA-activated, catalytic subunit)
- RACK1 (receptor for activated C kinase 1)
- RPS2 (ribosomal protein S2)
- LOC112694756 (uncharaterized LOC112694756)
- FOSL1 (FOS like 1, AP-1 transcription factor subunit)
- EPCAM (epithelial cell adhesion molecule)
- B2M (beta-2-microglobulin)
- PELI1 (pellino E3 ubiquitin protein ligase 1)
- EIF4G2 (eukaryotic translation initiation factor 4 gamma 2)
- ISG15 (ISG15 ubiquitin like modifier)
- MUC17 (mucin 17, cell surface associated)
- TSC22D1 (TSC22 domain family member 1)
- TNS4 (tensin 4)
- KDELR1 (KDEL endoplasmic reticulum protein retention receptor 1)
- CLDN7 (claudin 7)
- MT2A (metallothionein 2A)
- HMGB1 (high mobility group box 1)
- YWHAZ (tyrosine 3-monooxygenase/tryptophan 5-monooxygenase activation protein zeta)
- RPL21 (ribosomal protein L21)
- RPS5 (ribosomal protein S5)
- LGALS3 (galectin 3)
- GREB1L (GREB1 like retinoic acid receptor coactivator)
- EMP1 (epithelial membrane protein 1)
- DSG2 (desmoglein 2)
- CALM1 (calmodulin 1)
- YBX3 (Y-box binding protein 3)
- ZFP36L1 (ZFP36 like 1 zinc finger CCCH-type)
- SON (SON DNA and RNA binding protein)
- PPP3CA (protein phosphatase 3 catalytic subunit alpha)
- TAGLN2 (transgelin 2)
- MT1X (metallothionein 1X)
- CCND1 (cyclin D1)
- SH3BGRL3 (SH3 domain binding glutamate rich protein like 3)
- NRN1 (neuritin 1)
